# Regulation of anoikis escape in PEO1, Culture in suspension vs. adherent conditions

Organism: Homo sapiens
Source: BioGRID ORCS
Library: GECKO (CRISPRn, knockout, Cas9)
Format: Pool, phenotype screen
Genes scored: 2206
Analysis: DESeq2
Study: Wheeler LJ (2019), PMID 31437751

Genes with a negative log2fc show decreased growth in suspension upon KO, suggesting that the targeted genes are required for survival in the context of anchorage independence.

Hits (2200):
TRIM55, DPEP3, MYO18A, HYI, PRR16, TEX46, INHBB, PES1, UTP23, RARRES2, FANCD2, ANKRD13A, MARS2, ZNF681, TTC16, DDX42, CEP170, ROM1, RECQL5, STON1, HSPA2, NAA25, MAST2, CRTAP, SNX19,
CLPSL1, ARFGAP2, ARFGEF3, SPRED2, PEX3, CKAP5, SUOX, RPL31, FKRP, INAFM1, MIR487A, FANCL, GALNT12, PPL, NRXN3, TAOK3, MIR518E, TALDO1, TPCN1, CCL28, TENM2, PATE1, FBH1, MAPK3, ZDBF2,
ZKSCAN5, RAG1, CA2, TP63, YWHAZ, AGO4, ALDH3B2, CRLF1, SKAP1, CCL19, MTRNR2L6, ECE2, ALPK1, RPAP3, ALDH3A2, GABRQ, PPP3CA, FUT1, FHOD3, WNK4, INPP5K, SLC13A5, LMAN2, SOX1-OT, CHST4,
OSGIN1, SH3BGRL, MRPL21, GDF5, WIPF1, DDX24, PWWP3B, FHL1, UBE3C, EHHADH, ERBB4, MAGEA10, DGKZ, PDE6B, SLC16A10, FRMD6, EEIG1, ATXN7L1, ECSIT, CUL3, MPV17, CSMD1, RANBP2, EEF1G, PDE4C,
ANKRD2, H2AP, ZFHX4, RIPK2, CAVIN2, EMG1, TGFBR2, TOM1L1, AGL, ZMAT1, ST14, CD5L, TMEM106A, PFDN6, FBXW10B, SCAF11, SYNJ1, TFDP3, ATP6V1A, ZNF469, CFAP410, HOXA3, COL6A3, SLC2A8, ERBB3,
IQCN, RFLNA, DEFB126, ZNF497, C22orf39, CORO1C, PDZD2, PSG5, H4C1, PARP3, LAMC2, KCNK3, HMGB3, NCCRP1, COL11A2, PGAM4, PRRT4, FAM20B, FHL5, LMF2, CHCHD6, KIF13A, GPR132, IRF5, MDGA1,
MAP1S, AUTS2, UBAC2, SPATS1, PTGES3L, CDKN2C, CETP, SERPINF1, ATCAY, PRRC2B, MARVELD3, KRABD3, CLIC2, SP2-AS1, C22orf31, PPP6R1, FBXL7, GLYCTK, GAD1, RIGI, TMEM269, NBPF10, TXNDC15, CASC3, NAB1,
KCTD11, RASL10B, NIPAL1, PIM2, CPLX4, HBB, PML, SIRT6, DUSP2, TRMT6, CLECL1, NYAP2, LAG3, ZNF530, KCNH6, PTK2B, VAX2, CMTM6, STON2, LRRC66, CKLF, SLC12A4, LIPH, CD96, LMNTD2,
PNPO, LYNX1, PAOX, QDPR, SLC10A3, C1QTNF12, RHOBTB3, POC1B, NDC1, MIR573, NXPE1, SNX11, BOD1L1, DUSP5, SYNGR3, CDH23, OSMR, METTL21A, NUP42, BOLA3, OR51D1, STRC, KRTAP19-7, SEC14L6, KCTD20,
NOTCH3, LY75, KLK13, NENF, HRH4, MMP27, TRIQK, PRDM5, SPAG5, TRAPPC3, CARMIL3, NRG3, MPZ, CACNA2D3, RNF144A, WASL, OLFM1, SLC22A17, HOXA10-HOXA9, NEFM, SLC1A2, OTUD5, RNASE1, ZNF454, ARMCX5,
HOXD1, MYO15A, CD1B, ZACN, BFSP2, GLCE, EXOSC6, ZNF267, ARID1A, TAS1R3, IL13RA1, PLXNA1, SAV1, KAZALD1, MIR7702, DNAJB9, PDXDC1, ICAM3, BRD4, UMODL1, ETV3, CDK6, ZKSCAN4, PRAMEF18, GRB7,
RCCD1, TMED6, NKD1, ENAH, NRXN1, APPL2, BRINP3, DYRK1A, CHURC1-FNTB, MTDH, LUZP4, JAG2, MT1B, OR4C16, GAS2, JSRP1, PI16, MYLK, COL6A1, TPX2, CBLB, ANKRD29, ALG6, SH3PXD2A, NINJ1,
STAU1, LHB, C1orf56, CDH2, ADCY9, CCER2, CLRN1, MIGA2, SYNE4, RPS12, HRH2, RFX8, VPS51, LRP2, NAT2, ST8SIA2, GET4, GPR108, PNPLA5, BAIAP2L1, UCP2, SMCO2, SLCO1A2, TMEM86A, RELL1,
RNU5F-1, RALGAPB, PREPL, DKC1, FMN2, STPG2, TINAGL1, BTN3A3, DRD2, IL31, CDC42SE1, USF2, SPIC, IFNLR1, SPAG7, ZC3H10, SCNN1G, GALNT16, TMEM144, SCAPER, C15orf61, MIR4460, TOX, KIF12, GLOD5,
SGPP1, FNDC3A, FOSB, ASCL2, MED12L, GATC, RPLP2, PTPRN2, GJA3, SNW1, IGFBP7, SMPD3, SGCD, CORO7-PAM16, INHBE, RHOXF1, CAV3, RINT1, RAB1A, OTULIN, PPP1R14A, PPP1R13L, TONSL, TTYH3, ATP5MF,
KICS2, CRACD, STC2, AKR1E2, DYM, RTF2, ABI1, PDE3B, BTC, MICU2, NGB, ZC3H13, BRS3, PHLDB1, KCNS3, H2AC17, TAF4, TMEM178A, CTBS, SAMD11, FKBP4, ADA2, CYP4F11, RRH, BBC3,
ZNF704, ABCG1, RTBDN, DDC, IL21, INTS6L, PPIB, PET100, SLC25A38, TMEM11, HHIP, OR10G4, MFAP3, LHX5, ORC2, TBC1D4, CMTM5, HTR3A, GULP1, CARS1, DCUN1D3, USP4, VGLL1, MIR4667, SLC16A11,
DNAJC19, BMP6, GAREM1, UBR4, B4GALNT3, CX3CR1, XRCC4, ZSWIM1, SNX16, HRAS, PRPF18, THEMIS2, SLC13A2, UBA2, MIR17HG, TBKBP1, AKR7A3, FYRD1, HOMER3, MIR200C, RPL19, MARCHF10, AMPD1, CRYBB1, HCN1,
IL7R, MMP3, NXT2, STK17B, STXBP5L, FHDC1, CEP131, CATSPERG, PPP1R21, WDR55, ELAPOR1, RFC1, ZNF440, ZBTB34, RNASE6, ZNF100, GNB3, FBXO8, GPC5, TAGLN2, COL4A4, CTBP2, LRP1, RITA1, ZNF251,
AEBP1, ZBED8L, SPINK8, MRPL13, PLEKHG6, HHLA2, POFUT4, ARMC10, DSG1, C1QA, MIR106A, IL36A, KCNA7, USP28, ITGA2B, RESF1, IL7, PRR15, CNTNAP1, LONP2, OR5H1, TAGAP, ZNF384, MT4, MRPL46,
UCK2, H2AC7, KIAA0930, TMEM150C, RPS11, C1orf210, DCC, RRBP1, TMIGD2, MCF2L, UNC119B, ST8SIA4, AMH, GASK1B, CORO2A, RBM46, RBP7, FER, CASP7, MEIOB, ODF4, ZNF677, SUPV3L1, NES, TMCO5A,
CREB3L2, RBM26, SLC6A13, SOCS2, RPP25L, AKT3, SIGLEC6, ULK4, ENPP2, C2, MDM2, KCNF1, CD72, BASP1, RAB5B, PGPEP1, EBF3, CFAP418, PXDNL, LRBA, RAB42, DHRS4L1, RDM1, YWHAB, CDC123,
IFNE, USP54, F2R, UGT8, NUTM2G, CA13, NRDC, CD37, GALNT4, CSK, PLA2G1B, PRP4K, LINC02906, TSPAN15, SPRYD7, OR2B6, AXIN2, PSMB11, DCAF16, RINL, THOC2, MEP1A, SLC6A12, NDUFAF6, C4A,
RPTN, NHLRC1, SLC16A3, ETS1, GPATCH2, KIAA0319, STYK1, IL22RA2, MCF2L2, SLC25A34, FLNA, TMEM255B, CCDC184, AGO2, ANKRD12, DUSP18, AK5, M1AP, ABHD18, OR56A4, PIK3C2G, PRDM10, PALM2AKAP2, IPO9, OR13D1,
ATAD2, HAVCR2, ZNF699, CYP2B6, RNASE9, PEA15, FOXF2, ACYP2, SNAI2, RNF128, NT5M, UBE2D2, MTMR10, ACP7, MIR4535, DESI1, TSHZ3, ZNF599, MED1, ZNF608, KLHDC10, SLC16A8, OR2T8, USP21, ZNF185,
SSX4, HSBP1L1, GDF11, NSUN7, ZFR, SOX9, FAM237A, ACAN, HECW2, HHEX, IL25, ZDHHC5, LMBRD2, CCDC116, TRIB3, GAB1, PAX3, SCD5, STIM2, MYCL, GFI1, GPR84-AS1, LRRC32, ATP4A, ADAMTS10,
H4C3, CLCA2, RGS7, SLC23A2, RTN4, DENND10, HCST, MPV17L, CCNT2, GCN1, GAREM2, MUC7, DEFB125, CTNNA1, GCK, CCDC160, RNF145, STAB1, ASB3, FNDC4, ST3GAL6, VMP1, PGBD1, SLC25A35, FAM76A,
CAMK1D, IL10RA, RNMT, OR2T3, CASKIN1, COG5, ERC2, LRP1B, MOB3B, CMBL, SLC43A3, CXorf58, PCK1, CD1C, GHR, ZSCAN20, KLHL34, MIR367, GTSE1, MRNIP, MYH7B, CYB561D1, YBEY, GOLM1, EMX1,
OR5M10, SNX29, CTU1, SGIP1, EFNB2, DAPK2, ARRDC5, OR1N1, MLLT1, OR9G1, TMPRSS15, AMER2, KIFC2, TMEM203, FIZ1, GNB4, CXCL12, CRTC3, EXOC6B, CHST5, KLHL42, LPCAT4, RYK, SPATA25, TRARG1,
DNAJC27, STK31, PSEN1, TEFM, ZNF598, AMPD2, CLSTN3, SLC12A2, ZNF532, FPR1, OR10R2, GABARAP, DRAM1, LSM1, CTNNA2, RBP3, VTCN1, SMIM12, KRT1, WASHC4, CCDC106, PRSS22, PDE1B, ZHX1, SMPD2,
ITK, NRIP2, C20orf202, SNIP1, FKBP8, H3-4, DDX4, BDP1, TAC4, MECOM, FAM25A, EME1, CYP39A1, GJD3, TBX6, QRICH1, BTK, DAPL1, MIS12, OR52A1, TSNAXIP1, NOTCH1, ALDH1A2, AK9, CHRNB1,
TAFA2, INTS7, PSMG3, CDCA8, LVRN, SCN7A, GOLM2, SAMD8, TADA2B, SYNGAP1, OR13C2, CLASRP, BAHCC1, IFT56, NME1-NME2, FRS3, WARS2, C2CD2, EPB41L1, CEP70, CEP250, OR5H2, TAS2R42, STMND1, NFKBIL1,
WT1, KIF20A, CHD3, DNAAF9, SPI1, CNBD1, CS, LOC101448202, MTMR3, SLC66A2, FAM47E-STBD1, LARP7, PTPN5, HERC3, ABHD12, RPL6, TAAR1, TMEM187, TCERG1, CABP7, EPPIN-WFDC6, ZNF581, ARHGAP22, CDC23, CCDC38,
DNAJB13, GNPAT, THAP7, CLASP1, DDX54, FCRLB, IMPA2, RBKS, KMT2E, ACADVL, ELK1, TLX3, TSEN2, COX16, TIPE3, BAIAP2L2, NR1H2, ZNF648, PTPRB, CD46, SIX4, HIBCH, CEP192, HCRT, FGF1,
ADGRG2, RBBP8, OLFML1, COLGALT2, AGPAT1, CALR3, TMEM185A, H1-7, CYP26B1, ZDHHC13, FAM169BP, JMJD1C, RGS10, MYBPC2, RDH12, TMEM181, EMC9, FANCA, DDX51, ETFRF1, CERS1, PTRH1, COA6, SSU72, MFSD11,
COL13A1, TTC27, MZT2A, FZD3, MIDEAS, CNTN5, ATP8A1, BSN, GIMAP1, OCIAD2, AGBL4, RAB6C, OR8B8, GCNT3, LANCL1, KDM7A, HMGCR, DGKH, PMM1, FANCM, BBOF1, MUSK, ADRA1B, AFAP1, BEND4,
PPM1D, ENTREP2, SYNDIG1, MTURN, SH3GL2, MYO3A, PEF1, HAUS4, CTDSPL, KANSL1L, PPWD1, UMPS, TTYH2, NRXN2, KAT8, CATSPER4, SOS1, GDAP1L1, PCDH9, ZNF559, LCE5A, BPI, STX1A, SGTB, SVIP,
SNX8, EPHB2, SARNP, MS4A6E, EXOSC9, CUX2, MPP1, GLI2, FABP4, SMAD9, SAPCD2, KNTC1, MLH3, TRAPPC3L, ITPKC, TEP1, SCRT1, CCDC85C, PLCL1, ZFP41, SCYL3, MND1, IPO4, TLR1, MYH8,
KPLCE, PCDH15, KLC4, FUT2, NBPF4, STAB2, RHEB, SND1, SCYL2, NBN, MID2, FOSL2, LRRC8C, TACR2, NUDT7, GPR153, IL17RC, HOXA13, PRR20A, MIR137HG, MCM9, MC1R, SCN4B, ADAMTSL4, CDC16,
CD320, ZNF562, C1orf162, LIPE-AS1, DTD1, FIGLA, AGR3, ALS2, MRPL33, PREX1, IFTAP, PIP4K2A, UNC79, TRAPPC14, TOM1, SH3BP5L, GRIK5, PFDN4, ITGB4, ALDH9A1, TMEM214, NFE2, TFDP2, PCGF2, SOD3,
KRTAP6-2, PLVAP, CIMAP3, NT5E, NBEAL1, FAM167A, TRIM67-AS1, MYEOV, CCDC179, ONECUT1, PHKG1, NOX1, LRFN1, CALU, RNF44, PTGDR, RAC2, KLK2, SERF2, CCDC14, MIR548AN, APEX1, ZIC4, MIR7974, PCDH11X,
RNF5, KCNH4, DEFB121, GSDMB, VPS39, TSPEAR, FBXO38-DT, CSAD, AP4B1-AS1, PATJ, SLC26A6, HUNK, CHKA, KCNAB2, RPS4Y2, PHYHIP, SMCR8, FAM66B, L1CAM, ACR, THBS1, ARL5B, MAT2B, C3orf62, RXRB,
LRRC28, DEFB113, COL3A1, ITIH1, SPATC1L, FXR2, SMARCA5, ALX3, DECR1, RNF130, SCP2, SMARCB1, S1PR3, TAP2, PRELID3A, ZNF483, ZNF283, SYNDIG1L, EDRF1, TMEM42, SERPINB1, TCL1B, PAPSS2, CSNK1E, OPRPN,
FRRS1, TRMT1L, MYO1E, ZBTB7C, RSAD1, KCNK15, CLK4, PIRT, MIIP, RUSC2, ISL1, GNAL, RBM39, PTPRN, CHRNA2, MIR6809, OXTR, HLA-C, DIS3L2, ADGRE3, ZBTB7B, CARD18, SPC25, SENP6, CNTN1,
CREBZF, CMTM8, ASH1L, HNRNPU, RPGRIP1L, CROCC, RTP3, RASSF3, IREB2, LEMD1-AS1, IFT25, OR4D9, CDC37L1, CAPN6, PLIN1, C1orf74, CPLX3, PPP4R3B, HR, NUDT13, FGF2, CNOT11, CEACAM3, RIN2, MAPKAPK2,
NRK, ANKRD53, RILPL2, SYNPO, MSH4, CIRBP, ZNF44, KRAS, UNC119, S1PR5, ZNF197, TTC21A, FBXO40, ZNF775, SPX, KIAA0319L, ESRRG, PC, GRIN2B, NKAPD1, COMMD1, DEFB110, CA14, DNAJC21, DUS3L,
AQP8, NDUFAF5, OR5V1, OR1D2, FNDC1, TRIM6, PTPDC1, GPSM2, CYB561A3, RASSF5, ZNF518B, CALCB, ROBO1, JAG1, ZBTB39, NPR1, DDX19A, INCA1, SEPTIN7, MAGOHB, PHLDB2, ZNF202, LGMN, SPATA16, PURB,
IFT54, H4C5, TACR1, CYB5D1, MAP1LC3B, DOCK11, RFNG, MAPK1, DAPK3, DCTN2, CCNT1, ZNF626, MIR4256, TAC1, CDO1, EEF1AKMT2, TMEM164, TWF2, NEK7, ZNF140, NUP62CL, FSCB, MPEG1, RBP2, SPRED3,
MINDY2, CDS2, GTF2H2, ULK1, TET2, OR4K17, CHD9, PCED1A, OR8G2P, DNTTIP2, ZNF475, IL40, ZNF670-ZNF695, WRN, FSIP1, CELA3B, SEMA6C, SOX12, MIR2113, GPATCH1, MUC1, EIF3H, USP53, C1orf185, NUDT22,
DPF1, BBS5, 9142, POGLUT2, FAM111A, PPCS, CCDC51, RNF220, ARK2C, GRIK1, KRT40, GSK3B, RNF187, PROM2, SLIRP, RGS18, EDF1, USP37, FAM47C, OR6C76, KRT10-AS1, ZNF79, PPP6R2, DAB2IP, XPNPEP3,
ZFYVE26, RHBDF1, NECTIN4, PKHD1, CD22, PRPSAP2, IDH2, POGK, SEC22C, OR2W1-AS1, DDX3X, NOCT, DCP1B, KLF2, NEUROD6, LIN54, HADHB, BORCS8, MAGEC2, GTF2F2, CCDC30, CCNP, RPL14, STK17A, CLTA,
CCDC7, BRINP1, TUSC3, CBX5, SULF2, PRDM13, UBE2N, EXOC3, TAS2R1, THSD7B, TMC2, DNAJC17, LRG1, ARNT2, AKAP7, ADORA2B, MAP2K4, CDR2, ATG3, KCTD19, ERI3, CDAN1, CDK5, THBS2, OR51B5,
PTGER2, TAS1R1, MIR378F, FGB, STPG4, NXPE3, DHX33, PLCL2, MCL1, H2BC7, GLB1, GNG8, KCNAB1, HSF2BP, GRHL3, WDR37, DENND11, PIK3CG, MEP1B, ETV2, LPIN1, ITIH2, POFUT1, MSMP, BCYRN1,
ARHGAP12, PHKG2, ARSI, CXCL14, CMTM7, ZNF812P, OVGP1, BUB3, BCL11A, STK32B, POLR1D, LGR4, ITIH4, LENG8, PLEKHA7, ATF7IP2, PLIN3, MTHFD2L, PIGY, TRA2A, PLEKHF2, LMTK1, STK16, LZTS2, FANK1,
SGSH, DRC9, ORC1, MRPL39, DYNLT5, P3H2, TMEM101, SHB, RBMXL2, CISD1, CDC6, OR51A7, ZNF106, PGBD2, KDM4C, PRDX2, DMD, JAZF1, ATF5, SBNO2, ATRIP, LOXHD1, TOP6BL, GOSR2, PLOD1,
MYBPC1, TRAM1, ARL15, FAT2, OR2V1, SLX4, ECHDC2, CDKN1C, LGR6, TES, ZDHHC1, CEP112, C4orf33, PRELID2, BTRC, HOXC12, WDR38, ANKRD61, MFSD6, ATP5MGL, ZNF22, NLK, GUCY1A1, TMEM81, MEST,
HAP1, TRIML2, SPATA17, SHOC2, NFE2L2, TCEAL2, PPFIA1, IQCF2, SFR1, IGDCC3, MOSPD2, KIF15, TYW3, MANSC1, SLC2A10, ASPDH, FBXO30, H2AC12, TMEM100, COMMD3, PEX1, ERF, PRSS27, TMEM260, REP15,
MUSTN1, RAB29, ZNF674, ZNF423, PRPS2, FKTN, ZNF652, NLGN4X, AHRR, SMARCD2, TCEAL7, DNAI2, NSUN3, PILRA, DARS1, LOC100507443, NDRG2, FAM114A2, CDC5L, TMEM72, SENP8, CYRIB, MIR4472-1, PELI3, GMDS,
PLA2G4C, NICN1, FAM124A, BACE2, MEF2C, CCDC85A, TLR10, TIMM10B, NOL4L, INHBA, YTHDF1, PPIL6, PLCZ1, MAP3K8, RALGPS2, MBNL3, NT5C3B, THEM6, CKMT2-AS1, PTCH2, RAB35, DDX55, CAPSL, AGA, DOCK10,
BCL2, PMS1, PPP1R27, RGS13, PRB3, TRPM1, BICD1, PLA2G10, BLCAP, SLC2A4RG, TMUB2, RTCB, LAMA1, CHST6, ALOX12, CFAP58, ARHGEF25, RPH3AL, VPS52, FAM181A, ZNF557, TSPAN14, LYVE1, MGAT5B, UTF1,
BTBD1, HLA-DMB, ZNF367, NDUFS1, DEPDC1B, VWF, LMCD1, LRRC61, DDIT4L, OLFML3, ZNF781, HIF3A, IFI27L1, FILIP1, ANKRA2, MMEL1, PGP, PRKCG, PLEKHB2, ANXA2, RHOV, COL21A1, GID8, GOLGA7, VAMP8,
UNG, TG, PADI6, CSF1, ZP2, VTI1B, SAXO6, JMJD7-PLA2G4B, CRABP2, UTS2, TC2N, ANGPTL6, ABHD12B, DPH1, TMEM179, EIF5, FNDC10, EPHX4, SOCS3, KLF5, SH3PXD2B, BUD31, DLX3, MIR6873, NECAB1,
CCRL2, OR10Z1, SEH1L, LSP1, USP45, POU1F1, NEMP2, IL32, CAMKV, VGLL3, HTATSF1, ANKRD40, ATP6V0A4, BMP2, MUTYH, C5orf22, GPR31, RERG, RAX, CTIF, SLC9A1, PCDHB6, FBXW8, AMY1A, TAFA1,
GRIN3A, LGALS9, DVL2, TSLIG2, SLC75A1, TAL1, ZNF200, LRIT1, CENPBD1P, ITGB3, SAMD1, RASA2, OR51A4, KLHL25, SLC4A10, MIR944, SCAF4, KRTAP5-6, SHROOM3, RGS20, PCMTD1, GOLT1A, TMEM91, GAS2L3, AGAP3,
MIR4524B, CACNG4, ENTPD1-AS1, BSCL2, CCNB3, SFSWAP, ZNF75A, C1orf105, SLC35A3, GJC3, CACNA1H, COL6A5, HSD11B1, OAS2, NOTCH4, HAUS8, LRRC8A, TREM1, MLLT10, CNR1, FMR1NB, KIAA1143, ALDH7A1, TYW1, SH3BGRL3,
VHL, KRTAP17-1, VENTX, RASSF9, CCNDBP1, SVOP, PI4KB, MTTP, HOXC4, EPSTI1, PAIP1, OR5B3, VSTM2L, ACP5, ARL14EPL, NTAQ1, RBM18, RAB11B, PRB4, ANKRD46, XRN1, GFY, GLIS3, MTCL1, NTRK1,
HAND1, SCUBE1, IFNL2, KMT5A, ZZEF1, FAM78A, RANBP1, KRTAP5-5, CHD6, MTF2, FGFR4, LEF1, ERICH6B, OVOL2, KIFBP, SIX6, DYNLT2, MTRNR2L5, HEPACAM, LLGL1, FDXACB1, LEFTY2, TPK1, EPS8L3, CYLC2,
UBE2G1, RPS6KC1, EMC8, BUB1, HACE1, SRA1, SPATA7, ARMCX3, SFRP5, 100616458, PLEKHG4, AHCYL2, ZNF780A, TRNP1, NLN, HAUS7, HAS3, STRAP, HERC1, CYB561D2, LENG1, AIFM2, TEX2, KLF11, PLAC1,
FUT8, MIR9-1HG, GJA10, MARCHF7, WDR54, EMC3, RNF139, FOXL2, MIR7851, KALRN, SLC66A3, PAK6, HGD, PICK1, KCNJ1, CPNE3, ZNF714, CD302, DENND4C, MREG, IL36RN, LRRIQ3, BLOC1S1, FAF1, CYLD,
SNHG28, CCKBR, DENND1A, OR51G1, CNIH2, LY6G6C, PEX16, ACAA1, IGFBP2, AP1S1, MED18, VGLL4, OR6Y1, WDR18, ACSL4, BOP1, NEK9, HOOK2, YIPF7, RSPO1, PCOTH, JUN, RUMY1, AHSG, TLCD4,
SNX7, DYNC2H1, SPTSSB, FAM163B, FIGNL2, ARHGEF7, ATAD5, HOXD13, TAF3, FA2H, MYL4, SLC47A1, SLC6A16, NTRK3, AK6, ADCY1, GTF3C4, SHCBP1, SIGLECL1, RSF1, CYC1, DNAJC25, MEGF6, TFB1M, MAP7D2,
CD8B, TRIM34, TERB2, TWNK, ZNHIT3, THRA, SEC11A, CKB, IDO1, CARD11, ZXDB, TMEM102, HMCES, KDM5C, SPTBN1, BLTP1, ITGB7, MEA1, TMEM184A, EPN2, HAPLN4, IL2RG, IFT140, CAPN13, STKLD1,
MYOZ3, PLK3, MRPS10, COG3, MIR548O2, SMC1B, ARL17A, CD82, GNPDA1, TMPRSS12, BTG2, SOX30, TRDMT1, MTUS1, SMIM13, AIRE, CYTH4, ZNF561-AS1, SUCLG2, HDHD3, KLHL28, DCTPP1, GHRH, AZIN1, FAM111B,
SDHAF3, HIPK4, MIR5189, ANKRD55, CIITA, RNASE3, LTBP1, HOXA-AS3, RBM15B, TUBA1C, RAD51C, GLG1, VAMP1, MIA2, MIR379, PCNP, RAPSN, PRR15L, NISCH, FSD2, SIK1, SLC2A1, SLC14A1, CAMKMT, ANKRD28,
NDST4, APOC2, ERBB2, BAIAP2, SPATA9, C4orf46, KRTAP23-1, NOAZFP, CALCR, TNFRSF25, MIR4322, CLDN11, SPATA18, PLEKHO2, SV2B, CASP12, DIMT1, TMEM233, BEST1, CST2, VAV3, ENPP5, PIAS1, MRPS15, CCSER2,
NME7, TMEM89, MALT1, CCDC144NL, CNTF, PRM1, NEGR1, B3GALT4, C1QTNF9, SH2D3C, CTTN, MARK3, APMAP, TJP1, PTH2R, LTF, KCNT2, TBC1D7, GANAB, MCCC2, SPACA7, KLHL24, PKN1, FTHL17, NABP2,
PKIG, MIR411, CDX2, NLRP1, TECR, SLC30A6, ZNF593, HAPLN3, SLC25A29, WNT8A, FOXL1, OLFML2A, UPK1A, MAN2B2, TTLL1, MIR219B, DEFB136, TM4SF5, CA1, ABCD2, RIN1, PSAP, UBE3D, SCGB1C2, CIB1,
DLL1, CXCL16, SPIDR, HPS3, COL9A1, TRPV5, FZD7, GALNT2, PDE4D, BICRA, EVL, RAD23A, ANKRD11, STARD10, VAT1L, OR5I1, MIR4725, TMEM127, CEP128, FCMR, TMC7, CDH1, SYTL4, PABPN1L, MFSD8,
CMTR2, EPB41L4B, NEXMIF, CAPN14, PNPLA6, GABRB2, VPS4B, PLCE1, GOLGA4, CASK, LRRN2, GPR149, SERAC1, IGSF5, REG3G, SPINT1, TMPRSS11E, AHNAK, ANKRD16, ARHGAP24, INTS9, MPV17L2, PIEZO1, VPS13B, LONRF3,
BRPF3, ROMO1, USB1, XKRX, IFNA21, ADD3, ZNF141, RRM2B, PAFAH2, IPO11, EBF4, C11orf16, TRIM24, BCL2L10, AVPR1B, MRGPRF, NAPB, TSGA13, ZC3H6, TMEM37, CFH, EFEMP1, H4C6, CSN3, ADIPOR2,
WDR73, C6orf120, FAABTP, ABLIM3, SETBP1, USP22, PDXK, ZYG11A, CD1E, PHKA2, FSTL3, SLCO3A1, SLAIN1, DIO3, BMPER, MORN5, MUL1, ZNF3, PLXNB2, DUSP16, PRH1, CYP27B1, FOXJ1, FAM120B, PTMS,
RGS16, DCLRE1C, ATN1, AGT, BHMT, FREM1, ANXA9, MAP1LC3C, SUGP2, TSLIG3C, CMC2, PICALM, OC90, ZFYVE9, DYNC2I2, TNC, KYNU, ABLIM2, DDIT3, MIR345, SMC5, NRF1, NECAB3, HTR3D, ZNF467,
PTPN14, TYMS, LEPR, GJB2, MACF1, EN2, SMO, SC5D, ALDH1A1, NELFCD, MTCL2, ADCY8, FAM110B, ATP6V1F, MRTFA, PROCR, RAB41, SEC11C, ACACA, PTPN2, KIDINS220, AATF, SLC37A3, AMIGO2, SLC8A3,
CTAG2, LDLRAD4, DUXA, FLT3, SF3A1, MFGE8, ZNF205, HEATR1, ZNF280D, TPBGL, PROSER2, TOP3A, CLVS1, IGLL1, LIMK1, ZNF490, MTRNR2L7, SCGB1A1, PLXNB1, SFTPD, SLF2, S100A3, INSIG2, PMAIP1, CDK7,
ST3GAL2, TMEM108, DSC2, C2CD4C, PRKACA, SLC25A53, HK1, ACTR1B, MAGEB1, OR7E85BP, GBX2, NDN, PDGFD, SRPX, DAAM2, CLDN15, FOXA1, CAPN15, ERGIC2, MYH15, UGT1A1, GRP, DDI2, NAAA, OR6C74,
ATXN7, RHBDL2, R3HDM2, SNX14, BFAR, SHCBP1L, DNASE2B, TMEM165, PBX3, MMD, OR13C5, MXD1, ERCC6, HSPA12B, MRPS24, TAFAZZIN, ISOC2, NPW, TOR3A, MIEF2, DISP3, H4C16, RAD54L, GTF2A1, DIRC1,
DOHH, SPACA5, URB1, CASQ1, GLRX5, WFDC10B, CNGA3, FBLN5, TBPL2, TAFA4, DVL3, VASP, NPC1L1, FRAT1, YIF1B, DHDH, KATNAL2, PARS2, LINC02897, RAB40B, ZNF793, TMEM161A, KIF18B, DPY19L3, FAM174C,
VSTM2B, DSC3, CLEC9A, TMEM252, NEK8, SCNN1B, SPECC1, GATA1, SETD1B, SLC39A2, ASCL1, AHCY, CCL26, FCSK, CDC42EP3, SCUBE2, BDNF, INTS14, OR1J2, SERTAD4, MLLT11, LCA5, TCEANC2, FAN1, CAMKK2

Cells: PEO1 (Ovarian Cancer Cell Line)
Setup: Other, 10 Days, Culture in suspension vs. adherent conditions
Phenotype: cell proliferation
